LJP005 HCC515 24H-TWS-119-10
Homo sapiens, Enrichr library LINCS L1000 Chem Pert

Set type: genes differentially expressed after treatment with a drug or compound
Resource: https://clue.io/

Up-regulated or higher (74):
SCD, VTCN1, ANPEP, SCPEP1, NEAT1, UGDH, EPHX1, TTC39A, CLIC4, NRN1, IRF9, GRN, GLUL, NUPR1, FCER1G, CAPN1, CCDC92, PLAAT4, LTF, BLVRB, MUC1, FXYD3, SCNN1A, PDZK1IP1, KLK11,
HCAR3, TSPAN1, DHCR24, TNFSF10, ACSL1, TMC5, SLC2A10, SPDEF, GPNMB, C1orf115, MSMB, XBP1, TMEM176B, PRUNE2, CHI3L1, C3, SERPINF1, CD36, ASNS, LCN2, ASS1, H2BC21, CRYAB, CD14, DHRS1,
TYMP, TNFAIP2, SNCA, CFB, SELENBP1, VAMP1, CEBPD, RARRES1, ST6GALNAC2, TARP, MAOA, ALDH3A2, DMXL2, MLPH, CYP4B1, CTSH, PBX1, FTH1, CP, KRT23, LRRC8D, TNFSF13, SCGB2A2, SIDT2

Down-regulated or lower (73):
HEPH HDGFL3 RRM2 ELK3 HOPX CDC25A DKK3 CCND1 CDK1 RAMP1 FBN1 CD24 TOP2A PLCB3 SORL1 IER3 JUN CYCS FGFR3 UBR7 SMAGP SLCO4A1 CREM DIO2 PMEPA1
FABP5 MCM6 WEE1 CDC6 HPGD DTL TIAM1 SIK1 AMIGO2 PCNA GINS1 BNIP3L FLRT2 LIMS1 PNMA2 TM4SF1 MDK MCM4 USP6NL ETS2 STK17A SNRPB TYMS SUV39H1 HES1
MYC IKZF1 CCNE2 FOLR1 PLAT SINHCAF DUSP6 MELK DUSP4 CTNNAL1 ITM2A CCL2 HPRT1 ID1 AEBP1 UBE2E3 BMP2 CDCA4 ID3 CDH2 GMNN THBS1 JADE2
